Gene set: SCAF4
Organism: Homo sapiens
Source: Harmonizome dataset CM4AI KOLF21J CRISPRi Gene Perturbation Atlas
Set type: gene perturbation
Association: gene-gene perturbation associations by differential expression of gene A following perturbation of gene B
Measurement: gene expression by RNA-seq
SR-related CTD-associated factor 4. This gene likely encodes a member of the arginine/serine-rich splicing factor family. A similar protein in Rat appears to bind the large subunit of RNA polymerase II and provide a link between transcription and pre-mRNA splicing. Alternatively spliced transcript variants have been described. [provided by RefSeq, Feb 2009] (NCBI Entrez Gene Database, 57466)

Increased expression (375):
CELA3B, MFAP5, MYOM3, GIMAP4, RFPL3, UBE2U, TPSD1, BSX, C1orf141, FSCN2, OR1L6, OR2AJ1, TCP11, PNOC, TAS2R1, SLC30A4, PCDHB8, TNNI2, TM4SF1, SOX17, HORMAD1, PCDHGB3, C8orf48, GSTM5, EPB42,
PAX2, PAX6, PAX4, TUBB8, GNRH2, TREML2, NAA11, AOC1, NXF3, KRTAP8-1, TGM7, TGM3, CAPNS2, CHAT, GCM1, AQP1, FGF17, POTEI, DAND5, POU3F3, HMGA2, GHRH, TBATA, MYO1A, SPACA4,
RTP3, HAND1, EVPL, DNAH11, CENPH, FGF7, METTL21C, AMIGO3, CD3D, FILIP1, PRRX1, COXFA4L2, H1-6, DEFB108B, PCDHGA9, ZAR1, ROPN1L, AVPR1B, CEACAM8, TBC1D3B, PROX2, C10orf53, RTL1, KHDC1L, MDK,
CCDC198, RTL9, TEKTL1, PNMA6F, PRR20G, TBC1D3I, DEFB109B, MTLN, ARMH2, TEX13C, GSTT4, CFAP206, H2BC3, JAML, MSANTD5, CLEC6A, GDF7, LRRC70, IL12RB1, RS1, NKX3-2, ATP6V1B1, GPR75, RNF17, SELPLG,
CSRP3, ASB15, RXFP2, CYP2E1, PGAM4, MGAM2, PCDHA2, PCDHA7, PTH, PGA5, LRRC3C, SASH3, C1QTNF2, OR11A1, SCRT1, MAG, DSG1, TNFRSF14, PANX3, TUBA3E, OAS1, DCAF4L2, ACKR2, GSTA3, ARL13A,
IGF2, OXGR1, MOS, EPGN, AMIGO1, ZCCHC10, PHF3, CYP2C18, AEBP2, HHATL, DUOX2, CD27, B4GALNT1, CTSS, OR5T2, PLA2G12B, AGAP2, ZNF366, CABP7, OTOP1, BASP1, PENK, PYHIN1, LRRC46, KCNK9,
ZC3H12D, LY6G6D, MUC15, GOLGA8R, DBX2, OR52N5, DMRTB1, TBC1D21, NIPAL4, PRM2, WDFY4, PRM1, MC5R, PKDREJ, FAM177B, DRC1, KLF1, BPIFB1, MCCD1, WNT7B, MAP3K19, HSF4, CDYL, ELANE, EMX2,
AGR2, SLC6A13, RNASE11, KCNA2, CNGB1, PDZK1, MACROD2, FLT1, EMILIN1, METTL13, RGS21, SPINK8, CD8B, CIRBP, ASIC2, EYS, MCM5, THOC3, AKAP19, GDAP1, HMGCLL1, BTBD6, CAPN9, SERF2, ME3,
SLC45A2, SUN3, ZWINT, MRLN, RPS2, BBS7, C2orf66, SVIP, SLF2, ANKRD36B, PARP15, PDE4D, GRM7, CORIN, NR1D2, KLHL4, NAE1, MT2A, TTC21B, NUP160, TRMT11, CYP27A1, LSAMP, ST6GALNAC4, FAM25G,
MRPL43, PDE6A, AMN, RARRES1, MANSC1, CADM2, ALDH8A1, FTL, ETFDH, PHB1, CD302, GAREM1, NXPE1, CEP295NL, LAMB4, HIF1A, SPDYE21, RAB19, NEGR1, MCRIP1, CUZD1, RPL35, FOXA3, PHF13, PPBP,
CATIP, PHACTR1, PET117, MTMR12, HESX1, DNPH1, AIG1, BICRAL, ANGPT1, ARPC1B, ING2, SLC5A8, HS3ST5, GLT8D1, WDR49, HEBP2, TSGA10IP, DRC9, OSBPL10, ATP8B2, MT1X, GPR83, ANGPTL3, TDRD10, FOXN4,
COX6A2, B4GAT1, DIO2, GAPDH, DMD, ENY2, UCHL1, OR2A12, SZT2, LDLRAP1, TCEANC2, PSMB10, CSTF3, METTL18, PMAIP1, ANKS1B, NBPF9, PKHD1, LTBP3, RAB20, DECR2, PLAUR, DYNLT2, ILF2, PLIN3,
CACNA2D1, BAZ2B, CDH8, HACD2, MARCKSL1, LARP6, KRTCAP3, TPM2, GNAT2, GAB2, H2AJ, C2orf42, SACK1E, ZNF563, MEST, ALPK3, XPA, NACA, DDT, RTN2, CDH3, GLI3, LYPLAL1, OXNAD1, SNX30,
RASD2, ODAD3, HSD11B2, GPX8, TEAD2, KHSRP, CHN1, TMEM141, SMAD5, MRPS27, DCAF4L1, PHF21A, TDRD5, LYSMD4, PTPRZ1, HMCN1, KIF21A, UHRF1, KCNIP4, PARP8, RHOBTB1, SPACA9, LRRC4C, C1orf54, PLXNA1,
DMTF1, RANBP1, CHAD, TRIM28, CCT2, ZFP82, SPTLC3, AIMP2, NUP88, PDE4B, DDX3X, SGCB, LIMD1, SPAG16, TMEM236, SRPK1, SDF4, DNAJC25, CLK2, TMEM230, TMEM203, CAPN15, DCTN2, DDAH2, KLHL26

Decreased expression (220):
SLC8A3, HGD, SPAM1, ZRANB3, GPR160, PTPRQ, CD52, IDO2, LOC124900192, TBX3, GPR21, C9orf152, OR56A4, KCNH3, XCR1, NLRP6, CD226, IQSEC1, VAX2, BMP5, NHS, RGPD3, SPDYC, LAMA4, ARID1A,
PTH1R, FAT2, TBCE, SLC2A5, SP140L, TMOD4, SH2D1B, ZNF862, FAM209A, RTL5, RASA4, H4C1, GPRC5B, UFM1, TMEM82, TTLL13, RASGRF1, DHRSX, ZNF682, GJD3, RASL11A, CAMK2D, SEC61A2, PRKAR1A, ETV4,
FAR1, COMMD6, CUEDC2, LYG2, TTLL1, LARGE1, S100A10, BEND6, PACSIN2, ADCY2, KLHL42, BCL2L2, DCAKD, PAAF1, TMEM232, MSRA, TMEM200B, PAQR5, ATP2A3, TMEM70, RMDN2, SCIMP, NCLN, ARFGEF1, BEND4,
ALKBH8, METTL25B, SCAF4, MUSTN1, ARRB1, CAPN6, CCDC170, MACF1, CDH4, PCDH1, NONO, MTERF2, PIWIL4, UST, ZNF626, MIF4GD, KIAA0825, TNNT2, KIF15, C6orf47, TROAP, FMN1, SLC25A40, ARHGEF35, GOLGA8B,
IGF2BP3, WBP1L, NLK, B2M, PRR14L, ATXN3, RND3, ACTL6A, STEEP1, DPY19L4, C17orf78, CDH10, GFPT2, CD53, PABPC1L2B, MPPED1, KLHL35, LZTS1, RFTN2, KCTD17, METTL14, KCNMB1, UPK1A, GREM2, TTBK1,
PSD4, AP5S1, ZNF346, TTLL7, NRBP2, C2, LECT2, TM2D3, RALA, NRM, RPS27L, COL23A1, NOM1, AP4E1, ARHGAP29, PPARD, PUS3, CSMD3, VCX, ATP5MG, TXNIP, THSD4, PRKACA, ORC1, C11orf58,
CACNA1D, VPS16, TMEM192, ARIH1, IL3RA, LIPE, VEZF1, RUNX2, MIMS1, EIF2B4, HHAT, RNF24, STYXL1, C11orf65, STXBP3, COG5, KLF10, SMIM19, TCEAL1, FANCD2, KRCC1, ORAI3, POGLUT1, SLC68A1, UBR2,
ZNF251, SLC27A4, BANP, HAPLN3, PTPRT, RAB5B, ADAM9, PRPSAP1, RABL6, GOLGA7, PIGU, ZDHHC12, LZIC, C1QBP, SERINC2, IKZF1, NAP1L4, CDC42SE1, CPNE4, NODAL, NDNF, PSMD10, HELLS, EEF1AKMT1, NLGN1,
VPS53, C1S, CHRDL1, PCCA, ANKRD17, PGLS, ST8SIA1, RPRM, SEC22B, U2AF1L4, JPH3, ASIC1, NMNAT1, TMEM61, MEIOB, DCLK3, KRT8, MED17, GCNT2, ZNF33B
